Set: PRDX2
Species: Homo sapiens
Database: Harmonizome dataset LINCS L1000 CMAP CRISPR Knockout Consensus Signatures
Description: peroxiredoxin 2. This gene encodes a member of the peroxiredoxin family of antioxidant enzymes, which reduce hydrogen peroxide and alkyl hydroperoxides. The encoded protein plays an antioxidant protective role in cells, and it may contribute to the antiviral activity of CD8(+) T-cells. The crystal structure of this protein has been resolved to 2.7 angstroms. This protein prevents hemolytic anemia from oxidative stress by stabilizing hemoglobin, thus making this gene a therapeutic target for patients with hemolytic anemia. This protein may have a proliferative effect and play a role in cancer development or progression. Related pseudogenes have been identified on chromosomes 5, 6, 10 and 13. [provided by RefSeq, Mar 2013] (NCBI Entrez Gene Database, 7001)
Link: https://ncbi.nlm.nih.gov/gene/7001
Set type: gene perturbation
Association: gene-gene associations by differential expression of gene A following perturbation of gene B
Measurement: gene expression by L1000 assay

Increased expression (250):
CHP1, STK10, CXCL14, CPA3, ADH1B, NELL2, THAP11, CTSW, CXCL12, RB1, PPBP, ALDOB, NPY1R, GNAS, PRF1, TMT1A, SERPINA1, UGT2B15, CA2, FCN1, POLR2D, TM4SF4, GZMA, NR2F2, RPA3,
MYBL1, SLC4A1, THBS1, OIP5, FASN, BEX3, LGALS13, TXNDC9, SLC25A15, JCHAIN, PRIM1, AQP3, NR2F1, ID1, IL7R, CYP2C9, ENPP1, MCOLN1, MFAP4, PXMP2, AKR7A3, GGH, RTN2, FRZB, CARD8,
SPINK4, SERPINA4, HBD, TMEM204, RAP2A, AQP9, RASA4, IFITM1, ACAT2, SLC35E2B, TSPAN13, PSTPIP2, STAB1, AMZ2, TARP, P2RX5, IL2RB, RXYLT1, G0S2, PHLDA1, GZMK, PF4, AVPI1, PLEK2, PRPF4,
IDI1, PPP1R1A, PCK2, DCXR, ASPN, FABP1, NDE1, ZBTB18, AHSP, GZMH, STOM, SLC37A4, ELN, TENT5C, CETN2, RAB4A, CD8A, SUV39H1, APOC3, H2AZ2, SPOCK2, HBB, HINT1, POLE3, MELK,
TFR2, PCK1, DEFA4, TENT4A, TBL1X, RCN2, KIF20A, PLG, DNMT3B, NELL1, ARL6IP1, SCD, FCGR3B, ACOT9, PID1, KLRB1, ADIRF, MIR22HG, REG1B, CYP3A4, ACAA2, ALDH5A1, COXFA4, LYRM1, PDZD8,
AFM, PCTP, NGRN, C7, TXNIP, HPX, AADAC, CDO1, XPO7, PCMTD2, FKBP11, CDCA4, SLC17A9, CD48, AKR1B10, PRKCA, SSR4, NSDHL, CYTIP, TCFL5, MICAL2, MAT2B, CYP4F2, C4BPB, MS4A1,
FCER1A, CCL5, ITGBL1, NR1D2, CNNM3, MAD2L1, PBK, DCUN1D1, ASS1, DEFA5, SNRK, NIBAN1, SPCS3, SLC35D1, NQO2, CYP2E1, CYP4F3, MAN1A2, SLC2A4RG, DLEU1, NHERF1, NDUFB6, SLC27A2, HADHA, ADH1A,
C6, TRIM14, CD96, MAMLD1, ZBTB1, FABP4, PRKAR2A, LSM3, DENND1B, MTARC2, EIF2S3, ANXA10, OASL, CPB2, SLC10A3, PURA, LECT2, BARD1, MECP2, AMFR, DNASE1L1, GABRE, PTPRCAP, NPRL2, SORT1,
NKG7, NPM1, ACAT1, NEMP1, NAP1L1, UBL4A, YTHDF1, CLC, E2F3, SEC14L1, SIRT3, GSTO1, ADH1C, HSD17B8, ADIPOR1, HAPLN1, AKR1C1, CYP3A5, TMEM164, ALAS2, HOXC10, CENPE, CDC7, TUBGCP4, SLAMF7,
FGF13, LARS1, CCR5, TRAPPC2, PTP4A2, GPX3, GLRX2, ADAM19, TBXA2R, MARCHF8, GATA2, TYROBP, NDUFB1, KLRK1, AKR1C2, IL13RA2, SCO2, MOCS2, RAB5B, NHS, FMO3, LANCL1, GIMAP5, ARL3, CES1

Decreased expression (250):
PCNA, RPS4Y1, PEG3, HSPA1A, CCL20, SERPINB2, SCGB1D2, SCGB2A1, BIK, TLCD3A, KLK11, DLK1, CXCL8, CD200, ATF3, HSPB1, KIF2C, CXCL5, NRCAM, PLOD2, CHI3L2, FOSB, BHLHE41, MFAP5, MUC5B,
NUPR1, RBM47, KRT15, TNFAIP6, PRUNE2, KLK10, ASRGL1, TNFAIP2, FXYD3, EMP1, MYB, PDLIM4, PPP1R13B, ADAMTS1, PPP1R15A, RAB25, EGR1, MLF1, RASSF2, MYO6, MXRA5, SLC4A4, TYMS, MTUS1, SELENOP,
C3, CLDN10, EGR3, LGR5, SPOCK1, PTPRA, NT5E, YBX3, ACKR3, ZBED2, ZNF589, EIF1AY, NOP56, FCGBP, PFKP, VSNL1, NKX3-1, GALNT12, KCNN4, PCP4, TSPAN8, EFNA1, MAPKAPK5, MEG3, SELE,
SULT1C2, LTF, CLEC11A, GJA1, SOD2, PROM1, LIF, PRR7, NSFL1C, ADAMTS5, WFDC2, RAMP1, HMOX1, ALDH1A1, KIF5C, PLPP3, FMOD, SNRPB, TRPM4, NDP, QPCT, PMP22, PHLDA2, IDH3B, PMAIP1,
GADD45A, GLRX, IRF6, TNFRSF10B, COBL, ALOX5AP, ALDH1A3, GSTP1, CXCL1, SCPEP1, PAEP, CAPG, CRYBG1, TCIM, GUCY2C, CRIP1, SNHG14, SINHCAF, NDRG1, SCEL, ST18, PYGB, GRAMD2B, PNMA2, ALDH1A2,
SDC4, RND3, S100A7, MEF2C, KLF4, COLEC12, SCGB2A2, IL1RN, IGFBP5, PKM, IFRD1, CLIP3, CD9, SCG5, HIPK3, CHI3L1, HSPB8, HSPA6, DDX3Y, DHRS3, FTH1, CRABP1, PRAME, PLBD1, MT1X,
MUC4, TPPP3, EMX2, CXCL3, CD37, TNFSF13, BAD, RARRES1, DSP, CTSH, BAG3, RNASE2, TFF3, HIVEP2, KLK5, P4HA2, TMEM132A, GRIA2, RNASET2, PLCB4, CP, PDZRN3, MYBPC1, DDX11, LCN2,
ITGB2, LIMK2, CYCS, TSPO, SNX5, GREB1, KBTBD11, MSX1, COL1A2, KCNN2, NAP1L3, CD74, ADAM10, GAB2, SOCS1, CLEC2B, PPP1R9A, AFP, PEG10, PI3, CX3CR1, LRP12, TH, MPZL2, IL6R,
ZW10, PDGFD, HLA-DRA, RABEP2, STK39, CCN3, ST14, TIPARP, KLK8, IFI16, APOLD1, WWTR1, SERPINB5, PMP2, DAAM1, PLAGL1, GPNMB, S100A8, FHL2, ARHGEF3, BMP2, MT1G, ADI1, AHNAK2, ICAM1,
LHFPL2, KYNU, AQP4, TRIM22, INPP4B, RELB, MEIS1, ZNF432, UBE2L6, F2RL1, HOPX, LIMCH1, LPAR1, TNS3, HMG20B, COL15A1, ZNF83, SIRPA, HLA-DRB1, MMRN1, PLCB1, SH3TC1, TNFAIP3, ITPA, ERBB4
